# Loperamide (hydrochloride)_A-172

Organism: Homo sapiens
Source: Harmonizome dataset Tahoe Therapeutics Tahoe 100M Perturbation Atlas
Set type: drug perturbation
Association: gene-drug perturbation associations by differential expression of gene following drug perturbation
Measurement: gene expression by RNA-seq

Loperamide (hydrochloride) perturbation in A-172 cell line (Tahoe Therapeutics)

Increased expression (100):
- GAPDH (glyceraldehyde-3-phosphate dehydrogenase)
- CSTB (cystatin B)
- VIM (vimentin)
- MT2A (metallothionein 2A)
- TMSB10 (thymosin beta 10)
- B2M (beta-2-microglobulin)
- SQSTM1 (sequestosome 1)
- UBC (ubiquitin C)
- AKAP12 (A-kinase anchoring protein 12)
- S100A6 (S100 calcium binding protein A6)
- PTMA (prothymosin alpha)
- ADM (adrenomedullin)
- EIF1 (eukaryotic translation initiation factor 1)
- HSP90B1 (heat shock protein 90 beta family member 1)
- FTL (ferritin light chain)
- MARCKS (myristoylated alanine rich protein kinase C substrate)
- ZFP36L1 (ZFP36 like 1 zinc finger CCCH-type)
- DLG1 (discs large MAGUK scaffold protein 1)
- HSPA5 (heat shock protein family A (Hsp70) member 5)
- STC1 (stanniocalcin 1)
- ANXA2 (annexin A2)
- RPL23 (ribosomal protein L23)
- IQGAP1 (IQ motif containing GTPase activating protein 1)
- CALM2 (calmodulin 2)
- P4HA1 (prolyl 4-hydroxylase subunit alpha 1)
- HILPDA (hypoxia inducible lipid droplet associated)
- GOLGA4 (golgin A4)
- MYADM (myeloid associated differentiation marker)
- ARL6IP1 (ARL6 interacting reticulophagy regulator 1)
- S100A10 (S100 calcium binding protein A10)
- HSP90AB1 (heat shock protein 90 alpha family class B member 1)
- BNIP3L (BCL2 interacting protein 3 like)
- LMNA (lamin A/C)
- MXI1 (MAX interactor 1, dimerization protein)
- MT1X (metallothionein 1X)
- IFITM3 (interferon induced transmembrane protein 3)
- RND3 (Rho family GTPase 3)
- GARS1 (glycyl-tRNA synthetase 1)
- SERPINE2 (serpin family E member 2)
- DDIT4 (DNA damage inducible transcript 4)
- CLU (clusterin)
- HLA-E (major histocompatibility complex, class I, E)
- RPS3 (ribosomal protein S3)
- LGALS1 (galectin 1)
- HIP1 (huntingtin interacting protein 1)
- RNMT (RNA guanine-7 methyltransferase)
- OPTN (optineurin)
- RPL12 (ribosomal protein L12)
- NAP1L1 (nucleosome assembly protein 1 like 1)
- KLF6 (KLF transcription factor 6)
- NPM1 (nucleophosmin 1)
- INSIG2 (insulin induced gene 2)
- RPS8 (ribosomal protein S8)
- CALM1 (calmodulin 1)
- ERO1A (endoplasmic reticulum oxidoreductase 1 alpha)
- OGA (O-GlcNAcase)
- NFAT5 (nuclear factor of activated T cells 5)
- RAB1A (RAB1A, member RAS oncogene family)
- RHOBTB3 (Rho related BTB domain containing 3)
- CANX (calnexin)
- RPL26 (ribosomal protein L26)
- ARRDC3 (arrestin domain containing 3)
- PNRC1 (proline rich nuclear receptor coactivator 1)
- TOP2A (DNA topoisomerase II alpha)
- SOX9 (SRY-box transcription factor 9)
- SCD (stearoyl-CoA desaturase)
- MIMS1 (mitochondrial inner membrane structural 1)
- WSB1 (WD repeat and SOCS box containing 1)
- ACBD3 (acyl-CoA binding domain containing 3)
- FAM107B (family with sequence similarity 107 member B)
- TRA2A (transformer 2 alpha homolog)
- SH3BP5 (SH3 domain binding protein 5)
- PRRC2C (proline rich coiled-coil 2C)
- IFIT3 (interferon induced protein with tetratricopeptide repeats 3)
- RPL35 (ribosomal protein L35)
- FNBP4 (formin binding protein 4)
- TTC3 (tetratricopeptide repeat domain 3)
- AKAP9 (A-kinase anchoring protein 9)
- PPIG (peptidylprolyl isomerase G)
- KDM3A (lysine demethylase 3A)
- HSPA9 (heat shock protein family A (Hsp70) member 9)
- RACK1 (receptor for activated C kinase 1)
- TPT1 (tumor protein, translationally-controlled 1)
- RPS19 (ribosomal protein S19)
- RAB10 (RAB10, member RAS oncogene family)
- KMT2E (lysine methyltransferase 2E (inactive))
- RPL34 (ribosomal protein L34)
- IRF2BP2 (interferon regulatory factor 2 binding protein 2)
- IFIH1 (interferon induced with helicase C domain 1)
- FAM162A (family with sequence similarity 162 member A)
- PSMA7 (proteasome 20S subunit alpha 7)
- TAF1D (TATA-box binding protein associated factor, RNA polymerase I subunit D)
- RPL32 (ribosomal protein L32)
- ANKIB1 (ankyrin repeat and IBR domain containing 1)
- RPLP1 (ribosomal protein lateral stalk subunit P1)
- GPBP1 (GC-rich promoter binding protein 1)
- ITSN2 (intersectin 2)
- RLF (RLF zinc finger)
- NUCKS1 (nuclear casein kinase and cyclin dependent kinase substrate 1)
- RSRC2 (arginine and serine rich coiled-coil 2)

Decreased expression (100):
- PODXL (podocalyxin like)
- NAV1 (neuron navigator 1)
- DCBLD2 (discoidin, CUB and LCCL domain containing 2)
- COL5A1 (collagen type V alpha 1 chain)
- SPARC (secreted protein acidic and cysteine rich)
- CDH13 (cadherin 13)
- ADAMTS6 (ADAM metallopeptidase with thrombospondin type 1 motif 6)
- SERPINE1 (serpin family E member 1)
- TRIO (trio Rho guanine nucleotide exchange factor)
- CD44 (CD44 molecule (IN blood group))
- AHNAK (AHNAK nucleoprotein)
- IGFBP3 (insulin like growth factor binding protein 3)
- CACNA2D3 (calcium voltage-gated channel auxiliary subunit alpha2delta 3)
- MAP1B (microtubule associated protein 1B)
- THBS2 (thrombospondin 2)
- KCNQ5 (potassium voltage-gated channel subfamily Q member 5)
- EGFR (epidermal growth factor receptor)
- LOXL2 (lysyl oxidase like 2)
- RUNX1 (RUNX family transcription factor 1)
- FLNA (filamin A)
- GLIS3 (GLIS family zinc finger 3)
- FRMD4A (FERM domain containing 4A)
- MEIS2 (Meis homeobox 2)
- FN1 (fibronectin 1)
- SEPTIN9 (septin 9)
- MX2 (MX dynamin like GTPase 2)
- SLC39A11 (solute carrier family 39 member 11)
- TFPI (tissue factor pathway inhibitor)
- HIVEP3 (HIVEP zinc finger 3)
- PLAT (plasminogen activator, tissue type)
- FSTL1 (follistatin like 1)
- EFNA5 (ephrin A5)
- FBN1 (fibrillin 1)
- SUCNR1 (succinate receptor 1)
- POTEF (POTE ankyrin domain family member F)
- COL5A2 (collagen type V alpha 2 chain)
- RNF213 (ring finger protein 213)
- TPM1 (tropomyosin 1)
- SIPA1L3 (signal induced proliferation associated 1 like 3)
- KLF7 (KLF transcription factor 7)
- DIRAS3 (DIRAS family GTPase 3)
- RRM2 (ribonucleotide reductase regulatory subunit M2)
- PTPN14 (protein tyrosine phosphatase non-receptor type 14)
- MACF1 (microtubule actin crosslinking factor 1)
- SEMA5A (semaphorin 5A)
- NCOR2 (nuclear receptor corepressor 2)
- CUX1 (cut like homeobox 1)
- SP3 (Sp3 transcription factor)
- PRSS23 (serine protease 23)
- ZBTB20 (zinc finger and BTB domain containing 20)
- FLNB (filamin B)
- DGKG (diacylglycerol kinase gamma)
- ITGA3 (integrin subunit alpha 3)
- TEAD1 (TEA domain transcription factor 1)
- AGAP1 (ArfGAP with GTPase domain, ankyrin repeat and PH domain 1)
- HS3ST3A1 (heparan sulfate-glucosamine 3-sulfotransferase 3A1)
- COL3A1 (collagen type III alpha 1 chain)
- CDK6 (cyclin dependent kinase 6)
- IMMP2L (inner mitochondrial membrane peptidase subunit 2)
- SAMD9 (sterile alpha motif domain containing 9)
- RIGI (RNA sensor RIG-I)
- TNS3 (tensin 3)
- PLEC (plectin)
- ANTXR1 (ANTXR cell adhesion molecule 1)
- LAMC1 (laminin subunit gamma 1)
- CCND1 (cyclin D1)
- ARHGEF10 (Rho guanine nucleotide exchange factor 10)
- DIP2C (DIP2 acetate--CoA ligase C (putative))
- ACTN4 (actinin alpha 4)
- HNRNPA2B1 (heterogeneous nuclear ribonucleoprotein A2/B1)
- KCNMA1 (potassium calcium-activated channel subfamily M alpha 1)
- OSMR (oncostatin M receptor)
- DKK3 (dickkopf Wnt signaling pathway inhibitor 3)
- PLXNA2 (plexin A2)
- PARP14 (poly(ADP-ribose) polymerase family member 14)
- SMYD3 (SET and MYND domain containing 3)
- ZNF217 (zinc finger protein 217)
- PXDN (peroxidasin)
- TENM3 (teneurin transmembrane protein 3)
- P4HB (prolyl 4-hydroxylase subunit beta)
- GSE1 (Gse1 coiled-coil protein)
- L1CAM (L1 cell adhesion molecule)
- ABI3BP (ABI family member 3 binding protein)
- ANKRD11 (ankyrin repeat domain 11)
- COL8A1 (collagen type VIII alpha 1 chain)
- RAI14 (retinoic acid induced 14)
- CDH2 (cadherin 2)
- KIAA1549L (KIAA1549 like)
- C1D (C1D nuclear receptor corepressor)
- DCLK2 (doublecortin like kinase 2)
- VEGFC (vascular endothelial growth factor C)
- BRIP1 (BRCA1 interacting DNA helicase 1)
- DDX60L (DExD/H-box 60 like)
- LDLRAD4 (low density lipoprotein receptor class A domain containing 4)
- ABCA1 (ATP binding cassette subfamily A member 1)
- ZMYND8 (zinc finger MYND-type containing 8)
- PDE4D (phosphodiesterase 4D)
- PARD3 (par-3 family cell polarity regulator)
- RPS6KA2 (ribosomal protein S6 kinase A2)
- AP3B1 (adaptor related protein complex 3 subunit beta 1)
